CPC006 AGS 6H-imd 0354-10.0
Homo sapiens, Enrichr library LINCS L1000 Chem Pert

Set type: genes differentially expressed after treatment with a drug or compound
Resource: https://clue.io/

Up-regulated or higher (96):
ATP2B1, CBLL1, CCL25, ENTREP3, ABCF2, C2CD5, KBTBD2, CDC14A, IFNW1, CEP76, ASRGL1, MSX1, TG, EHD3, GRIK1, IFT122, ADAM28, ACTL8, FASTKD5, FBXO9, UGCG, IGF1R, DYNC2LI1, CDC14B, CACNA1D,
RPS6KB1, IFNGR1, PAX4, ASB4, CDHR1, APBA1, ERLIN1, KDM6A, DTX2, LMO4, ALDH1L1, SLC27A3, AASS, JUN, SYNGR3, HAVCR1, ETV2, RRAGA, LSM14A, ALDH7A1, SPR, PLCE1, TANK, CDH3, JPT2,
CUL9, ARID4B, CILP, MARS1, PGAM1, APOBEC3G, CLU, H2BC8, ATF4, TBC1D1, UBR7, INO80B, TJAP1, BTD, TAFAZZIN, COQ8A, MTERF3, SRCAP, ACAA2, ARIH1, DTNA, CCL17, WASHC4, CAPN10, XPO7,
CARMIL1, CDK1, ANKRA2, DPT, DCAF10, ZNF83, HTR5A, APMAP, DRD2, ITGA8, ABI2, HSD17B11, CPD, CREM, MIA2, RARB, PPARG, ADH5, ATP6V0A1, KCNQ2, ZNF821

Down-regulated or lower (76):
- MACF1 (microtubule actin crosslinking factor 1)
- HLF (HLF transcription factor, PAR bZIP family member)
- ADGRB3 (adhesion G protein-coupled receptor B3)
- CTDP1 (CTD phosphatase 1)
- CIB2 (calcium and integrin binding family member 2)
- DIAPH1 (diaphanous related formin 1)
- EML3 (EMAP like 3)
- EIF3H (eukaryotic translation initiation factor 3 subunit H)
- MMP1 (matrix metallopeptidase 1)
- DPY19L2P2 (DPY19L2 pseudogene 2)
- CCT8L2 (chaperonin containing TCP1 subunit 8 like 2)
- CENPM (centromere protein M)
- TSPAN4 (tetraspanin 4)
- AKR1C1 (aldo-keto reductase family 1 member C1)
- KNOP1 (lysine rich nucleolar protein 1)
- STAMBP (STAM binding protein)
- C2 (complement C2)
- ICMT (isoprenylcysteine carboxyl methyltransferase)
- ZNF669 (zinc finger protein 669)
- TBPL1 (TATA-box binding protein like 1)
- ARHGAP15 (Rho GTPase activating protein 15)
- EED (embryonic ectoderm development)
- UBE3B (ubiquitin protein ligase E3B)
- ASGR2 (asialoglycoprotein receptor 2)
- ADAM3A (ADAM metallopeptidase domain 3A (pseudogene))
- FAM163A (family with sequence similarity 163 member A)
- HADHA (hydroxyacyl-CoA dehydrogenase trifunctional multienzyme complex subunit alpha)
- ZZEF1 (zinc finger ZZ-type and EF-hand domain containing 1)
- SMC4 (structural maintenance of chromosomes 4)
- CHMP6 (charged multivesicular body protein 6)
- AHNAK (AHNAK nucleoprotein)
- C6 (complement C6)
- PLSCR1 (phospholipid scramblase 1)
- SHC1 (SHC adaptor protein 1)
- ZYX (zyxin)
- BRD4 (bromodomain containing 4)
- AQP6 (aquaporin 6)
- ADAM18 (ADAM metallopeptidase domain 18)
- TNFRSF4 (TNF receptor superfamily member 4)
- HDLBP (high density lipoprotein binding protein)
- SLC1A4 (solute carrier family 1 member 4)
- GOLGB1 (golgin B1)
- LPGAT1 (lysophosphatidylglycerol acyltransferase 1)
- ATP8B4 (ATPase phospholipid transporting 8B4 (putative))
- ZMYM2 (zinc finger MYM-type containing 2)
- ABCD1 (ATP binding cassette subfamily D member 1)
- ATXN7L1 (ataxin 7 like 1)
- ICA1 (islet cell autoantigen 1)
- ATF7IP (activating transcription factor 7 interacting protein)
- FAM13A (family with sequence similarity 13 member A)
- GPRC5B (G protein-coupled receptor class C group 5 member B)
- CENPC (centromere protein C)
- POP4 (POP4 ribonuclease P/MRP subunit)
- BEX4 (brain expressed X-linked 4)
- IFT74 (intraflagellar transport 74)
- CCZ1 (CCZ1 vacuolar protein trafficking and biogenesis associated)
- ADSS2 (adenylosuccinate synthase 2)
- HGF (hepatocyte growth factor)
- APOC4 (apolipoprotein C4)
- ACAT1 (acetyl-CoA acetyltransferase 1)
- INTS3 (integrator complex subunit 3)
- CTDSP1 (CTD small phosphatase 1)
- DNPH1 (2'-deoxynucleoside 5'-phosphate N-hydrolase 1)
- ZSCAN16 (zinc finger and SCAN domain containing 16)
- ZSCAN12 (zinc finger and SCAN domain containing 12)
- RXYLT1 (ribitol xylosyltransferase 1)
- GLRX (glutaredoxin)
- CYP1A1 (cytochrome P450 family 1 subfamily A member 1)
- CLASP2 (cytoplasmic linker associated protein 2)
- PIK3R4 (phosphoinositide-3-kinase regulatory subunit 4)
- GABRA4 (gamma-aminobutyric acid type A receptor subunit alpha4)
- ATP2B2 (ATPase plasma membrane Ca2+ transporting 2)
- CORO1A (coronin 1A)
- CTRB2 (chymotrypsinogen B2)
- FBP2 (fructose-bisphosphatase 2)
- CLUL1 (clusterin like 1)
